Organism: Homo sapiens
Source: Enrichr library HDSigDB Human 2021
Set type: gene signatures collected for Huntington's disease research
Resource: https://www.hdinhd.org/

Genes (157):
PEX5L, OLFML3, RBPMS2, MMP10, P2RY12, TPD52, MX1, CDH1, HK2, AFG2A, LYN, SPRR1A, CLDN6, HSPA4L, GJB5, RGS5, ARHGEF5, TM4SF1, NYAP2, PPP1R3B, FYB1, ODC1, COL12A1, ANO3, SLC22A10,
DAPK2, TAC1, GBP3, RCN1, FGF16, FAM163A, FSTL1, B3GNT9, KY, RNF144B, DUSP9, DDC, CYP11A1, ANXA5, PGR, AMPD3, MDGA2, DAB2, CYP2C9, PKIA, SMO, GCH1, PIWIL4, PHLDA1, APOL1,
TIMM8A, STX17, IL6, PTPRR, TMEM106A, NOTCH4, LIN7A, GPCPD1, ST6GALNAC2, BTG2, PARP8, TM4SF4, EPS15, DYDC1, WIF1, SERPINB1, MMP3, ZDHHC15, PPL, BACH2, AHRR, NPY1R, CYP2C19, SPARC, APBA2,
TNS3, PHLDA2, CPQ, PLAAT3, KRT8, EPHA2, CASP5, NQO1, VLDLR, CASP4, GBP2, SLC9A2, MMP25, CSTA, SLC22A23, LATS2, DEGS1, CRABP1, PLCB1, PRRG4, CPLANE1, KCNQ3, SHC4, EGR1, GRIN2C,
TRIM29, SGMS2, PLK3, TMEM54, MTMR12, PCDHB3, RAB7B, PYGL, APOL2, IL20RA, APOL4, PTGER3, ATF3, RRAS2, CHAC1, PROS1, TGFBI, HEG1, MISP, PCGF5, TEKT1, E2F5, APOL3, PINLYP, CHST6,
MMP13, NNAT, MAST4, GBP1, ACY3, C2CD4B, CHST5, PCDHB5, MX2, CALML4, S100A11, SLC22A25, STC1, FA2H, ATP2A3, FXYD5, DLK1, SLC22A9, LIF, GTF2F2, TLN2, CELF2, PCDHB2, C2CD4A, C1QTNF6,
AJUBA, CYP2C18, PCOLCE, SLC16A6, EZR, WDR25, OCLN

Gene set: Genes Up-Regulated In NES-Q13 Vs NLS-Q13 Changed Genes In PC12 Cells GSE26933
Study: GSE26933
